# CRCGN016_MCF10A.WT.HP_24H:A07

Organism: Homo sapiens
Source: Harmonizome dataset Carcinogenome Chemical Perturbation Carcinogenicity Signatures
Set type: small molecule perturbation
Association: gene-small molecule perturbation associations by differential expression of gene following small molecule perturbation
Measurement: gene expression by L1000 assay

2,2',3,5',6-pentachloro-1,1'-biphenyl 98.12 um perturbation at 24 h in MCF10A.WT.HP (Carcinogenome)

Increased expression (6):
DNAJB2, CEBPD, SIRT3, MNAT1, RPL39L, CERK

Decreased expression (3):
- GDF15 (growth differentiation factor 15)
- ETFB (electron transfer flavoprotein subunit beta)
- CORO1A (coronin 1A)
